Organism: Mus musculus
Source: Enrichr library RNAseq Automatic GEO Signatures Mouse
Set type: genes differentially expressed between conditions of a GEO RNA-seq study

Up-regulated or higher (250):
Angptl2, Zfp260, Mthfr, Kctd12, Sppl2a, Rabgef1, Dnajb2, Lamc1, Topors, Plau, Csdc2, Il10, Gm17131, Zfp65, Dsel, Cd53, Gm11425, Cnot6l, Nfkbie, Fbxo33, Ccnl1, Dcp2, Zfp52, Hmga2, Setd5,
Dennd1b, Zfp97, Nt5e, Cd34, Casp8, Il13ra1, Lpar1, Rsbn1, Coa5, Irf5, Sema3c, Dync1i2, Endod1, Dnaja2, Cd74, B2m, Tmem87a, Zfp518a, Pus10, Srp54a, Zfp672, Ppp2r5a, Carmil1, Snx2, N4bp1,
Pik3ap1, Mr1, Smcr8, Septin7, Aftph, Rassf1, Dock10, Mtmr7, Vcpip1, Dnajb4, Wdfy1, Aida, Cd164, Bcl2l11, Ell2, Bcar3, Zfp456, Ttc19, Gm17655, Washc4, Kdm5b, Dusp1, Adora2b, Pigm, Nckap1l,
H60b, Zbtb21, Elovl7, Rap1b, Ggps1, Fyttd1, Pisd-ps2, Ppp1r15b, Zfp563, Tor1aip2, Zfp983, Gadd45g, Txndc9, Gm44715, Brd10, 9130230L23Rik, Mdga2, Itgb7, Vezt, Ehd2, Tgif1, Akt3, Sat1, Acp5, Zc3hav1,
Pkib, Gm42927, Slfn10, Ifi44, Ssc5d, C3ar1, Trmt10c, Fpgt, Zfp229, Zfp281, Zfp966, B230307C23Rik, Rab21, Trip12, Zfp994, Oas3, Il18rap, Mfap1b, Uty, Impact, Prpf38a, Zfas1, Eif2s2, Scyl2, Bltp1,
Rgs16, Grk4, Psme4, Tfcp2l1, Mafk, Fcrlb, Gm37515, Etnk1, Mitf, Tnc, Swt1, Trib3, Itprid2, Slfn4, Tle4, Ly6e, Dhps, Pnpt1, Dennd10, Klf10, Myc, Tasor, Sumo1, Gm17132, Smox,
Capza2, Cdkn1a, Orc4, Gpr35, Fbxo15, Vps26a, Psma4, Flrt2, Clic4, Lgals8, Xrn2, Zcchc2, Mrpl32, Trmt13, Gm15185, Nfe2l3, Nampt, Gm20689, Rap2c, Sema5b, Ints6, Tmem185b, Alg11, Upf2, Slfn2,
Smg7, Fbxo28, Cyp4v3, Capn5, Mterf1a, Tlk2, Xcr1, Tmem26, Slc30a1, Elf1, Prnp, Btaf1, Gm5316, Lims1, Bltp3b, Gm43498, Tcirg1, Laptm4a, Anxa7, Map4k3, Stx12, Plekhf2, Zc3h7a, Ptgs2, Smim3,
C9orf72, Btnl9, Aspa, Smim15, Nck1, Zbtb6, Psma3, Fndc3a, Jak2, Ascc3, Usp32, Zfp11, Adam12, Spryd4, Tiparp, Ints8, Lamp2, Scfd1, Slirp, Pld1, Il1rn, Irak2, AA414768, Zcchc4, Gm43540,
Tlr2, Cd36, Glrx, Resf1, Slc67a2, Cecr2, Glrp1, Bcl6, Ube2w, Tor3a, Pals1, Slc23a2, Ttyh1, Pcgf5, Gm42785, Ccr1, Kpna3, Gm43960, Nsrp1, Clec4a2, Usp45, Gosr1, Sash1, Snx10, Plaat3

Down-regulated or lower (250):
Tysnd1 Tpcn1 Ranbp3l Zwilch Osbpl10 Pgls Kdm8 Chek2 Bckdk Slc2a8 Cldn11 Asf1b Relt H2az2 Cdkn2c Incenp Sap30l Khk Pira1 Exosc5 Pcyt2 Vars2 Kmt5a Kbtbd11 Tmem109
H2af-ps2 Rad51 Slc6a12 Depdc1b Aldoc Naaa Cit Prim1 Ncapd2 Nudt14 Snrnp25 Ticrr H4c6 Cep72 Kif2c Lmnb2 Tnni2 Smtn Plk1 Mars1 Mprip Rdh10 Arid3a Gtf3a Pmvk
Abcb6 Slc29a1 Pmf1 Tecr Cdca8 Srebf2 Ncaph Nf2 Gusb St6gal1 Ilf2 Ankle1 Siglece Sapcd2 Alox5 Mvd Ube2d-ps Tshz1 Crat Nup210 Knstrn Cdc123 Cdc25c Mrpl34 Pcif1
Suv39h1 Polg Cytip Dele1 H2bc11 Dglucy H3c8 Sesn1 Isyna1 Aacs Fzr1 Ckap2 Stard4 Spag5 Hspa14 Pnkd Tuba1b Auh Tnfaip8l1 H2ac21 Ube2s H2bc7 Mthfd1 Pik3cg Pimreg
Dlgap5 Ing1 H2ac10 Spc25 Ivd Adgrl1 Fkbp2 Mtcl2 Tm2d2 Sema6b Mutyh Dctpp1 Tamm41 Lmf2 Mast2 Trip13 Gtf2h4 Aurka Crocc Vps13c B3glct Med16 Apoe Egln1 Espl1
Fcgr3 Psrc1 Kif14 Ssbp4 Tex2 Gatd3a Acat2 Fanca Scd1 Sgsh Camk1 Zfp523 2610318N02Rik Slc16a12 Cryl1 Kmt5c Haspin Srebf1 Gtse1 Maz Oat Usf2 Mvk St6galnac6 Ccdc85c
Cltb Kif22 Tm9sf1 Ptdss2 Pomt1 Itsn1 Kctd7 Sh3gl1 Ogdh Mrpl51 Adarb2 Eif2ak3 Echdc3 Tk1 Qsox1 Rpl37rt Fdft1 Smyd2 Mapkapk2 Vars1 Cars2 Ndufa5 Kif20a H3c15 H2ax
Hexa Mycn Zfp398 Ppp1r14b Sirpa Cdc20 Hmbs Lpin1 Kif18b Gamt Akt1 Ttf2 Pcnt Ctc1 Gm8203 Bub1b Nt5dc2 Rbl2 Meaf6 Dnmt1 Cep20 Eepd1 Slc9a9 Arhgef39 Timm17b
Tmem97 Mphosph9 Kifc5b Xrcc1 Eme1 Pop5 Troap Cdca3 Cmss1 Bicd2 Miip Cuta Sema4a Rnf26 Cenpm Mad1l1 Retreg2 Igf1 Pcyox1l Haus5 Khsrp Aurkb Wbp1 Prkar2b Hectd3
Lrr1 Tubg1 Shb Nde1 Nup85 Gstm1 Insig1 Grk6 Ints1 Pcx Pfas Prkaca Gsr Fam234a Grcc10 Wdr90 Rassf4 Kifc1 Sorl1 Tln2 Mcm8 Dnajc9 Gins1 Tpx2 Pif1

Gene set: Norovirus Initiates Tnf Significant GSE96586 1
Study: GSE96586
